# CPC016 A549 6H-jlk 6-10.0

Organism: Homo sapiens
Source: Enrichr library LINCS L1000 Chem Pert
Set type: genes differentially expressed after treatment with a drug or compound
Resource: https://clue.io/

Up-regulated or higher (137):
IL16 YME1L1 ITPR1 RBKS NPRL3 P2RY2 NUDT21 SLCO5A1 MGAT4C KCNA3 TAOK2 PPIC LOC145678 SHTN1 ING1 CA3 DTL CCDC86 REEP4 MLEC IFNGR1 LSM14A TIMP3 WSB1 DDX28
CNMD FOXC2 PIGF KNG1 PCNA ZNF10 FBXO9 CDK6 PTK2B PRDM1 ITGA2B ALOX5AP HNRNPL PRPSAP2 GFAP FASTKD5 ETS1 PREPL POLR2I B9D2 NEMP1 TJAP1 DBI LEPR DCAF11
PCBD1 TBC1D1 DLEC1 CYP2W1 EDEM1 PGAM1 PRC1 PYGL PIP TM4SF1 TOR1AIP1 INF2 HSPA4 ACLY NCR3 PTMA KDM5B KDM4A DICER1 HSPA1L MAP2K2 MT1G TANC2 CAPRIN1 TNFRSF25
KATNA1 GSAP CCNE2 AAGAB ATP1B1 ACD ADRA1A MARS1 LDB1 PPIA BRD3OS IGHMBP2 HSPG2 MPZL1 INTS9 OCEL1 UBE3C PRPF4 IFT122 RREB1 TAPBPL USP15 MYCBP2 IGHM SULT1E1
NRXN2 RFC5 IL13RA1 APMAP KIF22 COPS7B PHKA1 DDX4 PPFIBP2 CDH3 MEIS3P1 HUNK ACSF2 QKI CTSL CEP76 ENPP1 ATXN10 NBR1 DYNC1LI2 UBR7 GABPB1 PKLR TALDO1 ITGB1BP1
NPEPL1 SOS2 RPA1 PATJ APOE PIP4K2A ZKSCAN5 HUS1 SMC3 NCR1 CPD NR0B2

Down-regulated or lower (102):
ARRB2, DHRS2, GOLGB1, H1-6, DOK4, CCL5, HESX1, KDSR, HIKESHI, H3C11, DNAL4, GP2, PLXNA1, CIB2, BRF1, BABAM2, ACADL, CCDC92, RETREG2, SLC22A1, EIF1B, CAPNS1, CCDC33, CD86, HADH,
ACTL8, ESRRA, B3GALT1, APBB2, EFNA4, BEND5, FMO2, MYBL2, GOLPH3L, CCR2, DUSP4, ABCC3, HADHB, BLK, GGA1, SOX4, AKR1C1, CAPRIN1, AK2, BLOC1S1, ADGRB3, CDKN1C, PLXDC1, AGPAT4, DEPDC1,
ABHD5, IDE, ASGR2, CNTNAP1, EPB41L2, DNAJC2, CDK13, ERG, GABRA4, AP3S2, BNC2, GDI2, AMPD2, CASP10, SSTR3, DENR, BCAT1, CACNG4, CCL19, BAHD1, ADAMTS2, ATP5PD, PTGDR2, CLN5, CTNND1,
ZNF862, ARHGAP25, PEA15, TNFRSF4, FAM120A, CDK19, DKK3, EHMT1, AMZ2, APOC4, ARTN, ADPRH, GHITM, C6orf62, ASAP3, GRK3, RRN3, C9, CD7, FUBP1, BIN1, CACNB1, AMT, SIKE1, DNAJC16,
BLNK, ADM
